Organism: Homo sapiens
Source: Enrichr library RNA-Seq Disease Gene and Drug Signatures from GEO
Set type: genes differentially expressed between conditions of a GEO RNA-seq study
Resource: http://www.ncbi.nlm.nih.gov/geo/

Up-regulated or higher (497):
AATF, ABCE1, AC010970, ACACA, ACIN1, ACLY, ACTB, ACTN4, ACTR1A, ADAMTS1, ADAR, ADD1, AFDN, AFF4, AHCTF1, AHNAK, AKAP12, ALDH18A1, ALDOA, AMOT, ANAPC1, ANKRD17, ANLN, ANP32A, AP1B1,
AP1G1, AP2M1, AP3D1, APC, APLP2, APP, ARCN1, ARID4B, ASCC3, ASPM, ATAD2, ATP1A1, ATP2A2, ATP2B1, ATP5F1A, BAG6, BAZ1A, BAZ1B, BCLAF1, BCOR, BMS1, BRD2, BUB1B, BUB3, CAD,
CALM2, CALR, CAND1, CANX, CCNB1, CCND2, CCNT1, CCT2, CCT4, CCT6A, CCT7, CCT8, CDC25A, CDC27, CDC42, CDC42BPA, CDC5L, CDC6, CDCA2, CDK1, CDK12, CDK6, CENPF, CEP350, CHD1,
CHD4, CHD8, CKAP5, CLINT1, CLSTN1, CLTC, CNN3, CNOT1, COL14A1, COL4A2, COPA, COPB1, CORO1C, CPD, CRKL, CSDE1, CSE1L, CSNK1A1, CTBP2, CTCF, CTNNA1, CTNNB1, CUL1, DARS1, DARS2,
DDB1, DDX1, DDX17, DDX21, DDX24, DDX3X, DDX6, DHCR24, DHX15, DHX9, DIAPH1, DICER1, DIDO1, DLD, DLGAP5, DNAJA1, DNM2, DNTTIP2, DPYSL2, DSP, DST, DTL, DYNC1H1, ECPAS, EEF1A1,
EEF2, EFTUD2, EIF1AX, EIF2S1, EIF2S3, EIF3A, EIF3B, EIF4A1, EIF4G1, EIF4G2, EIF4G3, EIF5, EIF5A, ELP1, EML4, ENAH, ENO1, EP300, EPB41, EPRS1, ERBIN, ESPL1, ETF1, EWSR1, EXO1,
EZR, FANCI, FASN, FAT1, FBN2, FDFT1, FKBP4, FLNA, FN1, FOXC1, FOXO3, G3BP1, G3BP2, GAPVD1, GART, GDI2, GLUL, GNB1, GSPT1, GTF2I, HACD3, HAUS6, HCFC1, HDLBP, HECTD1,
HELLS, HELZ, HERC2, HLTF, HMGB1, HNRNPA1, HNRNPA2B1, HNRNPA3, HNRNPAB, HNRNPC, HNRNPD, HNRNPF, HNRNPK, HNRNPL, HNRNPU, HNRNPUL1, HSP90AB1, HSP90B1, HSPA4, HSPA8, HSPA9, HSPD1, HSPH1, HUWE1, HYOU1,
IARS1, IGF2BP1, ILF3, IPO4, IPO7, IQGAP1, IQGAP2, IRF2BP2, IRS4, ITPR2, IVNS1ABP, JAK1, JUN, KAT6A, KCTD12, KDM1A, KDM5A, KDM5B, KDM5C, KHSRP, KIF11, KIF1B, KIF20A, KIF4A, KIF5B,
KLHL15, KNTC1, KPNA2, KPNA6, KPNB1, LAMA4, LAMB1, LAMC1, LARP1, LARP4, LARS1, LBR, LDHB, LGALS3BP, LIG3, LMNB1, LRBA, LRRC59, LTA4H, LUC7L2, LUZP1, MACF1, MACROH2A1, MAP1B, MARCKS,
MATR3, MCM2, MCM3, MCM3AP, MCM4, MCM7, MCMBP, MDM2, MDN1, MED13, MFN2, MGA, MKI67, MORC2, MORF4L2, MSH6, MTA2, MTHFD1, MTR, MYBBP1A, MYC, MYCBP2, MYH10, MYH9, MYO10,
MYO1B, NAA15, NAA50, NARS1, NCAPD2, NCAPG, NCOA4, NCOR1, NEO1, NFE2L1, NIPBL, NNT, NOC2L, NOMO1, NONO, NOTCH2, NPM1, NRDC, NSD1, NSD3, NSUN2, NUCKS1, NUMA1, NUP133, NUP153,
NUP62, OBSL1, ODC1, OGA, OGT, PA2G4, PABPC1, PABPC4, PAF1, PAFAH1B1, PARP1, PBRM1, PCM1, PCNT, PDCD11, PDS5A, PEG10, PES1, PHF6, PHIP, PIP5K1A, PKM, PKN2, PLS3, PNP,
POLR2A, POLR2B, PPP2CA, PPP2R1A, PPP2R2A, PPP6R3, PRC1, PRKAR1A, PRKDC, PRMT1, PRPF40A, PRPF8, PRRC2A, PRRC2B, PRRC2C, PSMA4, PSMC4, PSMD1, PSMD11, PSMD14, PSMD2, PTGES3, PTMA, PTPN11, PTPN13,
PTPRF, PUM1, RACK1, RAD21, RAN, RANBP2, RANGAP1, RBBP7, RBFOX2, RBM10, RBM39, RBMX, RCC2, RDX, RECQL, RFWD3, RIF1, RLIM, ROBO1, RPA1, RPL6, RPL7A, RPL7L1, RPN2, RRM1,
SCAF11, SCAF8, SCD, SEC23B, SERBP1, SET, SETX, SF1, SF3A3, SF3B3, SINHCAF, SKIC3, SLC16A1, SLC1A5, SLC25A3, SLC2A1, SLC38A1, SLC38A2, SLFN11, SLIT2, SLK, SMARCA4, SMARCA5, SMC2, SMC4,
SMCHD1, SND1, SNRNP200, SNRNP70, SNRPB, SON, SOX4, SPEN, SPTAN1, SPTBN1, SQLE, SRPK1, SRRM2, SRSF3, SSB, SSRP1, ST13, STAG2, STIP1, STK26, SUPT16H, SUPT5H, SYNCRIP, SYNE2, TAF7,
TAOK1, TASOR2, TBC1D4, TCAF1, TDG, THRAP3, TJP1, TKT, TLE3, TLN1, TMBIM6, TMPO, TNPO1, TNPO3, TOP2A, TOP2B, TPR, TPX2, TRA2B, TRIB1, TRIM28, TRIO, TRIP12, TRRAP, TSC22D3,
TUBB, TXNRD1, U2AF2, UBA1, UBAP2L, UBB, UBQLN1, UBR4, UBR5, UPF1, URB2, USP1, USP24, USP33, USP5, USP7, USP9X, UTP20, UTRN, VARS1, VCAN, VCP, VDAC3, VIM, WAPL,
WDR26, WDR3, WLS, WNK1, XPO1, XPO5, XPO7, XRCC5, XRCC6, YME1L1, YTHDC1, YTHDF2, YWHAB, YWHAE, YWHAZ, YY1, ZFR, ZMYM4, ZNF106, ZNF146, ZNF638, ZNF711

Down-regulated or lower (498):
ACTG1, ADI1, ADIPOR1, ADISSP, AGPAT3, AKIRIN1, ALYREF, AMD1, ANKLE2, AP000769, AP2S1, APH1A, APRT, ARHGDIA, ARL5A, ARL6IP4, ARPC1A, ARPC3, ASS1, ATF4, ATP11B, ATP5F1B, ATP5F1C, ATP5F1E, ATP5MC2,
ATP5MF, ATP5MG, ATP5MJ, ATP5PB, ATP5PD, ATP5PF, ATP5PO, ATP6V0E2, ATPAF1, B3GALT6, B4GALT2, BCCIP, BIRC5, BLOC1S5-TXNDC5, BLTP2, BMAL2, BOLA2B, BRD7, BRI3BP, BRK1, C19orf53, C1QBP, CALM3, CBX1, CCDC43,
CCNL2, CD99L2, CDCA7, CDK16, CDK2AP1, CDKN2A, CEBPG, CENPB, CENPH, CENPV, CFL1, CH507-9B2, CHCHD2, CIRBP, CKS2, CLTA, CMPK1, CMTM4, CMTM6, CNIH1, CNIH4, CNOT7, COA1, COA4, COX4I1,
COX5A, COX6A1, COX7A2, COX7C, COX8A, CSNK2B, CTB-63M22, CTSB, DCP2, DDX46, DDX5, DENR, DHFR, DIPK1B, DMKN, DNAJC9, DNPH1, DUSP3, ECH1, EEF1B2, EEF1G, EI24, EID1, EIF3C, EIF3F,
EIF3J, EIF3L, EIF4A2, EIF4B, EIF4EBP1, ELOB, ENSA, ERGIC1, ERH, FAM20B, FAM219B, FAM50A, FAU, FKBP1A, FKBP8, FOXM1, FTH1, FTL, FXYD5, GABARAPL2, GADD45GIP1, GDE1, GGCT, GLRX5, GOLGA8A,
GOSR1, GPI, GPS1, GPX1, GPX4, GRAMD1A, GTF3A, GTF3C6, GUK1, H1-4, H2AC11, H2AC12, H2AC13, H2AC18, H2AC19, H2AC20, H2AC6, H2AC7, H2AX, H2AZ2, H2BC11, H2BC12, H2BC12L, H2BC18, H2BC21,
H2BC4, H2BC5, H2BP1, H3-3A, H3C13, H3C14, H3C15, H3C2, H4C14, H4C15, H4C2, H4C3, H4C4, H4C5, H4C8, HACD2, HADHA, HDAC3, HES4, HINT1, HLA-A, HMGN1, HMGN2, HNRNPDL, HSBP1,
HSD17B4, HSP90AA1, ICMT, IFNGR2, IMPDH1, INSIG1, IRAK1, ITPRID2, JPT2, JTB, JUND, KCTD20, KDELR2, KHDC4, KIAA1191, KIF1C, KIF2A, KLHDC3, KRTCAP2, KXD1, LDHA, LPGAT1, LRP3, LSM12, LSM4,
LTAP1, LYPLA1, LYRM2, MAK16, MAZ, MEA1, MED28, METTL2B, MGAT4B, MIF, MRFAP1, MRPL12, MRPL37, MRPS16, MRPS24, MRPS26, MT-ATP6, MT-CO1, MT-CO2, MT-CO3, MT-CYB, MTA1, MTCH1, MTCH2, MTHFD2,
MTRNR2L12, MTURN, MXRA7, MYBL2, MZT2B, NAA10, NAA25, NABP2, NACA, NAXE, NCS1, NDUFA1, NDUFA11, NDUFAF8, NDUFB11, NDUFB9, NDUFS6, NDUFS8, NDUFV3, NEDD8, NEFL, NENF, NETO2, NGRN, NHP2,
NME2, NME4, NOP53, NSMF, NT5C3B, NUCLEOLIN, NUDT3, NUP205, NUTF2, OAT, OAZ1, OLA1, P4HB, PANK3, PARK7, PCSK6, PDAP1, PDCD2, PDCD5, PDCD6, PDIA3, PDIA6, PDZD8, PEBP1, PEDS1,
PERP, PFDN5, PFKP, PFN1, PGAM1, PGAM5, PGD, PIM3, PINK1, PLLP, PLP2, PNN, PODXL2, POLD2, POLDIP2, POLR2D, POLR2E, POLR2F, POLR2I, PPIA, PPIB, PRDX1, PRDX4, PRDX6, PRELID1,
PSMB1, PSMB5, PSMB6, PSMD8, PSMG1, PTMS, PWP2, RAB4A, RAB5IF, RAC1, RAD23A, RBM15B, RBX1, RCC1, RCN1, REEP2, REEP5, RFLNB, RIMBP3C, RNF130, RNF187, RP1-34B20, RP11-466H18, RP11-641D5, RPL10,
RPL10A, RPL11, RPL12, RPL13, RPL13A, RPL14, RPL15, RPL17, RPL18, RPL18A, RPL19, RPL21, RPL22, RPL23, RPL23A, RPL26, RPL27, RPL27A, RPL28, RPL29, RPL30, RPL31, RPL32, RPL34, RPL35,
RPL35A, RPL36, RPL36A, RPL37, RPL37A, RPL38, RPL39, RPL41, RPL5, RPL8, RPL9, RPLP0, RPLP1, RPLP2, RPN1, RPS10, RPS11, RPS12, RPS13, RPS14, RPS15, RPS15A, RPS16, RPS17, RPS18,
RPS19, RPS2, RPS20, RPS21, RPS23, RPS24, RPS25, RPS26, RPS27, RPS27A, RPS28, RPS29, RPS2P5, RPS3, RPS3A, RPS4X, RPS5, RPS6, RPS8, RPSA, RPUSD3, RRAGD, RRM2, RRP7A, RSL24D1,
RYK, SAPCD2, SAR1B, SARAF, SAT1, SCLY, SDHB, SEPHS1, SERF2, SERP1, SIGMAR1, SIVA1, SKA2, SKP1, SLC25A1, SLC25A23, SLC25A39, SLC35E1, SLC35E2B, SLTM, SMIM13, SMN1, SMS, SNF8, SNHG32,
SNRPD2, SNRPE, SNU13, SOD1, SPC24, SPRING1, SREK1, SRM, SRP9, SRSF4, SRSF9, SSR4, SSU72, STARD7, SUMO2, SUMO3, SUPV3L1, SYNGR2, SZRD1, TBCA, TCP1, TFDP1, THAP4, TIMM50, TLE5,
TM7SF3, TMA7, TMED2, TMED4, TMEM106C, TMEM147, TMEM167A, TMEM183A, TMEM230, TMEM97, TMSB10, TMX2, TOMM20, TOMM22, TOMM6, TOMM7, TPM4, TPT1, TRIR, TSPAN3, TSR1, TTL, TUB, TUBA1B, TUBB4B,
TXNDC5, UBA2, UBA52, UBE2C, UBE2G2, UBE2S, UBL4A, UBL5, UQCC2, UQCRB, UQCRFS1, UQCRH, UQCRQ, USF2, VAMP3, VHL, VMA21, WDR83OS, WSB2, YBX1, ZDHHC2, ZNF428, ZNF664

Set: Rocaglamide A HEK 293 T-REx cell GSE70211
Study: GSE70211
